# ERG knockdown 96h PC3

Organism: Homo sapiens
Source: Enrichr library L1000 Kinase and GPCR Perturbations
Set type: genes differentially expressed after knockdown, knockout, mutation or overexpression of the named gene
Resource: https://clue.io/

Up-regulated or higher (300):
ACO2, TSGA10, HMG20B, SBF1, LPAR2, FAABTP, UBR2, TMEM59L, ACOT11, PICK1, DUSP4, HTR1D, AMOT, TTLL3, ALLC, RAB1A, GSN-AS1, TUT4, LRP10, BORCS8, HABP4, CSNK1E, CLCN4, AAK1, SLC6A7,
DHRS12, TLL2, LRCH1, RAB4B, CERNA1, MUL1, SUGP1, SYNE2, PCDHB17P, FSHB, LOC647070, N4BP1, L3MBTL1, STX1A, PTAFR, BAZ2A, SYNGR3, COPE, CIAO1, DOCK6, APPBP2, TRPM3, CERK, HIP1R, MICOS10P1,
SDK2, USP47, S1PR2, TWF2, PSG3, INF2, NOL3, PNKP, DCTN2, CDK5R1, GRIK1, CIITA, MAP3K13, CNGB1, CDC42EP2, TBC1D22A, RPL32, PYHIN1, MAPRE3, LMF1, ZFTRAF1, MARK3, GPR37L1, CBLB, MYBPC3,
MAP2K2, KCNC2, PSORS1C1, CTNS, ARVCF, RALGPS1, EPB41L4A-DT, KIF3C, BLCAP, STK4, ITGB5, PLK3, N4BP2L1, LOC729164, DUSP6, PLEK, RALGDS, OSBPL7, MVP, KCNQ1, PRX, ZNF44, MAPK8IP2, MKRN3, ELL,
RABEP2, RCE1, TICAM1, USP34, GGA3, ZNF3, EPN1, TMEM222, TADA3, OR7C2, PLEKHM2, ZFR2, PLCB2, LHB, CYP2U1, MAPK11, PLEKHG6, PIK3CG, ATF7IP, SCN9A, DTNB, SMIM14, MAGEL2, GNAT1, LTBR,
UPK3A, C8orf44, TRAV8-3, NECAB3, GEMIN8, ACOXL, ABCB9, FLJ13224, SLC37A4, MEAK7, TRIM31, CHRNE, CNTN6, ST3GAL4, PI4K2A, TSC22D2, PLEKHS1, ARSA, DNAH2, IL1B, UBOX5, H2AC15, MAPK8IP3, GH2, TMC7,
KIAA1654, PITPNM1, GRIP2, PHLDB1, ARHGAP22, SPAG7, NCOA3, ZNF358, ITPR3, NPFFR1, TMPRSS15, ESS2, CC2D1A, CACNA1I, CCHCR1, NOS3, AMACR, PCDH11Y, CARD10, AKT1, DST, FGF22, CCND3, HRH3, ARAP3,
CIB2, ALAS1, SNTG2, STK38, GNRHR, GPR31, EHMT2, KIR2DL1, GNB3, PPARD, STK17A, HS3ST3B1, CABP5, LGI2, CPNE6, TIPARP, MAP2K7, SLC67A1-AS, ZKSCAN7, EPHB2, EPO, MEGF8, PRSS23, RPS28, CHRNA4,
CD80, ARSD, RPL35A, TTC9, OPRPN, DNAJC4, DLGAP4, IL5RA, HTR3A, BLVRA, DHX58, GRIK5, RAP1GAP, ASAP3, LOC441204, EEF1G, GNG13, TMEM161A, STK25, RANBP3, NR1I2, GNB5, PODXL2, PTK2B, SLC2A6,
CUL9, UNC119, SYNJ2, IKZF1, TPP1, KRT83, CNNM2, S1PR5, PDE4C, FLJ21369, GFER, ZNF76, PLCH1, MMP1, NFKBIL1, CAMKV, N4BP2L2-IT2, ERBB3, ABCA2, AGTR2, FOXN1, RND2, PAX7, LRRN2, FN3K,
TP53BP2, CAPN10, LGALS8, ILF3, DOCK9, CADM4, IST1, KLHL22, CARD14, KRT32, CLSTN3, TUBA4A, ABHD14A, SIK3, GTF2H3, LOC100287483, RTEL1, NCDN, GJA9, KCNJ5, RAPGEF2, WASF3, PBXIP1, TPSD1, CELF3,
NT5M, CDK17, KLF17P1, PLA2G2F, TRIM62, KLF12, PGAM1, KIF21B, B4GALT7, CEND1, MMP24, SPDEF, MGAT5, ZNF335, UCN, NPDC1, SLC22A13, NPC1, CASP3, KMT2D, KPLCE, SUGP2, SYTL2, FOXC2, USP6NL

Down-regulated or lower (300):
AARSD1 ADCY10 ADI1 AIMP1 AKAP6 ANP32CP ANXA7 ARHGAP1 ARHGAP11A ARHGAP28 ARHGAP35 ASB4 ASIC2 ASMT ATAD5 ATG3 ATMIN ATXN7L1 BIRC5 BRCA2 BRDT BTG4 BUB1 CACNA2D1 CCDC82
CCNB1 CDC25C CDC40 CDC45 CDC73 CDH20 CDK1 CDK2 CENPN CHEK2 CHRNB3 CNOT9 COL19A1 COPS3 CRHR2 CSE1L CSTF1 CTAGE11P CWF19L1 CYLC1 DARS2 DEPDC1 DFFB DGKE DHX35
DHX57 DRD3 DTYMK DUS4L DUX4L8 EFCAB6 ERCC6L ETFB EXO1 EXOSC5 FIRRM FOXE3 FOXN3-AS2 FXN G3BP1 GABRA3 GART GAS8-AS1 GCFC2 GEMIN2 GINS3 GLE1 GLRA1 GPN3 GPR135
GPR32 GPR45 GPR50 GPR63 GRID2 H2BC11 H3-4 H4C13 H6PD HADH HAT1 HBS1L HDAC2 HES2 HIRIP3 HJURP HNRNPA3P1 HNRNPU HRC HSPB1 HSPD1 HTR7P1 HUS1 HYDIN ICE2
IL12A IL9R INKA2 INSL6 IQGAP1 JAK3 JPT2 KIF15 KIF18A KIF20B KIF22 KRT19P2 KRT35 L2HGDH LDHAL6B LINC00474 LIPA LOC100130331 LOC100130741 LOC100131298 LOC400084 LPA LPAL2 LPGAT1 LRIT1
LYZL6 MAGEC2 MAP7D3 MC5R MCM10 MIER2 MINDY2 MIR600HG MLX MPL MRE11 MRM1 MT4 MTMR1 MTMR8 MTNAP1 MTOR MYBL2 MYEF2 MYNN MYO19 NACA2 NCAPG NCAPH NCBP1
NCLN NF2 NPY2R NSUN7 NUDT21 NUP155 NUP214 NUP54 OIP5 OPRM1 OR1G1 OR2H2 OR7E24 ORC5 P2RY4 PACC1 PARL PARP2 PARPBP PBOV1 PHTF2 PIAS2 PIMREG PLK4 PPIA
PPP1R3A PPP2R5A PRDM11 PRPF4 PRPS1L1 PSMC3IP PSMD5 PSME2 PSMF1 PSMG1 PSRC1 PTTG3P PYGO1 QSER1 RAD51 RAD54L RAE1 RAPSN RASSF8 RBFA RBMXL2 RFC3 RFC4 RIF1 RNASEH2B
ROCK1 RPA1 RPL27 RPL39 RPL3L RPL7 RPL9 RPLP0 RPLP1 RPS14 RPS15A RPS21 RPS23 RPS24 RPS27 RPS3A RPSA RREB1 RRP8 RUVBL1 SDHB SENP5 SIRT4 SIVA1 SLC18A1
SLC35A1 SLC5A4 SMC2 SMIM8 SNAPC5 SNX6 SPACA1 SPAM1 SREK1 SRY ST8SIA2 ST8SIA5 STMN3 STX6 SUV39H1 SUV39H2 SYN3 SYNPO2L SYPL1 TAS2R4 TBP TFDP3 THAP9 THPO TIMELESS
TIMM8A TIPIN TLR5 TLX2 TMCO1 TMEM109 TMLHE TNFRSF4 TNNI3K TNP2 TOP2A TOP3A TRAIP TRIM46 TRPM6 TSPAN4 TTC22 TTK TUB TUBGCP2 UBE2C UBE3A UBIAD1 UCHL5 UMPS
VAPB WDHD1 WNT1 WRN XPO4 XRCC6 YWHAH-AS1 YY2 ZBTB14 ZBTB6 ZCCHC4 ZDHHC6 ZNF132 ZNF174 ZNF197 ZNF235 ZNF318 ZNF324B ZNF460 ZNF549 ZNF550 ZNF586 ZPR1P1 ZSCAN12 ZSWIM1
